BRD-K67847053_-666_HEPG2_6.0_h_10.0_um
Homo sapiens, Harmonizome dataset LINCS L1000 CMAP Signatures of Differentially Expressed Genes for Small Molecules

Set type: small molecule perturbation
Association: gene-small molecule associations by differential expression of gene following small molecule perturbation
Measurement: gene expression by L1000 assay

Increased expression (53):
- LIMCH1 (LIM and calponin homology domains 1)
- DRAM1 (DNA damage regulated autophagy modulator 1)
- PDE4B (phosphodiesterase 4B)
- SLCO3A1 (solute carrier organic anion transporter family member 3A1)
- BHLHE41 (basic helix-loop-helix family member e41)
- TLR4 (toll like receptor 4)
- GPC4 (glypican 4)
- COL8A2 (collagen type VIII alpha 2 chain)
- VTCN1 (V-set domain containing T cell activation inhibitor 1)
- CALD1 (caldesmon 1)
- FCHO1 (FCH and mu domain containing endocytic adaptor 1)
- ANXA1 (annexin A1)
- HSP90B1 (heat shock protein 90 beta family member 1)
- PPFIBP1 (PPFIB scaffold protein 1)
- CYBB (cytochrome b-245 beta chain)
- WNT5A (Wnt family member 5A)
- SLC5A3 (solute carrier family 5 member 3)
- MNDA (myeloid cell nuclear differentiation antigen)
- SUSD4 (sushi domain containing 4)
- LPAR6 (lysophosphatidic acid receptor 6)
- TNFSF10 (TNF superfamily member 10)
- S100A8 (S100 calcium binding protein A8)
- SPARC (secreted protein acidic and cysteine rich)
- SHB (SH2 domain containing adaptor protein B)
- PGGHG (protein-glucosylgalactosylhydroxylysine glucosidase)
- COL6A1 (collagen type VI alpha 1 chain)
- AMDHD2 (amidohydrolase domain containing 2)
- VIM (vimentin)
- ARID5B (AT-rich interaction domain 5B)
- 1060P11.3
- KCTD12 (potassium channel tetramerization domain containing 12)
- RFC5 (replication factor C subunit 5)
- CRELD2 (CRELD disulfide isomerase 2)
- MSLN (mesothelin)
- DKK3 (dickkopf Wnt signaling pathway inhibitor 3)
- MYOF (myoferlin)
- KLF13 (KLF transcription factor 13)
- HBB (hemoglobin subunit beta)
- SRRM2 (serine/arginine repetitive matrix 2)
- CD9 (CD9 molecule)
- RIN2 (Ras and Rab interactor 2)
- BIRC2 (baculoviral IAP repeat containing 2)
- MMP7 (matrix metallopeptidase 7)
- CDK14 (cyclin dependent kinase 14)
- AMIGO2 (adhesion molecule with Ig like domain 2)
- IGFBP5 (insulin like growth factor binding protein 5)
- COL1A2 (collagen type I alpha 2 chain)
- SLC1A1 (solute carrier family 1 member 1)
- SLC11A2 (solute carrier family 11 member 2)
- CIAO3 (cytosolic iron-sulfur assembly component 3)
- UBXN4 (UBX domain protein 4)
- CNPY3 (canopy FGF signaling regulator 3)
- MYO6 (myosin VI)

Decreased expression (19):
- ADH1B (alcohol dehydrogenase 1B (class I), beta polypeptide)
- AK1 (adenylate kinase 1)
- AKR1B10 (aldo-keto reductase family 1 member B10)
- AREG (amphiregulin)
- AVPI1 (arginine vasopressin induced 1)
- BCHE (butyrylcholinesterase)
- CASP7 (caspase 7)
- FABP5 (fatty acid binding protein 5)
- GPX2 (glutathione peroxidase 2)
- IFI27 (interferon alpha inducible protein 27)
- IGFBP4 (insulin like growth factor binding protein 4)
- ME2 (malic enzyme 2)
- PLAGL1 (PLAG1 like zinc finger 1)
- PRDX2 (peroxiredoxin 2)
- RPL37A (ribosomal protein L37a)
- SPATS2L (spermatogenesis associated serine rich 2 like)
- TFF3 (trefoil factor 3)
- TGFBR2 (transforming growth factor beta receptor 2)
- TGM2 (transglutaminase 2)
